Organism: Homo sapiens
Source: Harmonizome dataset CMAP Signatures of Differentially Expressed Genes for Small Molecules
Set type: small molecule perturbation
Association: gene-small molecule associations by differential expression of gene following small molecule perturbation
Measurement: gene expression by microarray

Increased expression (100):
SMR3A, PAK3, OAS2, TNK1, ATAT1, NID2, CITED2, IFIH1, RIGI, STAT1, AUH, RAPGEFL1, IL4R, IFI44, CPT1A, CBL, MX1, KDM6A, CAPN3, ZNF222, CLDN17, PRKAR2A, SLC35G2, ATPAF2, GADD45B,
DENND2A, OTUD4, LINC00597, COG5, SS18, RPL7, KLF4, CSF1, ZC3HAV1, ALAS1, SLC5A2, IL6, IRF9, MFAP3, RBMS3, TK2, HOMER3, TENT5A, SQSTM1, GNG4, IFIT2, PATJ, MARS1, IFITM1, EGR1,
SYT11, PCDHA9, CXCL3, RGS10, MRTFA, IFI44L, SPIDR, IFIT3, JUN, SLC7A8, BMP8A, IRF1, ABCC6, TTC12, ARID3B, N4BP1, ARAP1, PMAIP1, IFIT1, NAB2, LSM4, RGS4, TCL6, CNTNAP3B, HSPA6,
PPP1R15A, TNFAIP3, NNMT, CXCL2, HERC5, MTA1, IFI6, COL8A2, FLJ11292, OASL, COL8A1, DIPK1A, OAS1, HDAC9, PLXNA1, ZC3H7B, KCTD17, SAMD9, DOCK9, DUSP1, KCNC1, DNAJB9, ATF3, TMCC1, TIAM1

Decreased expression (98):
ADAM15, AEN, AKR1B1, ANKFY1, ARHGAP12, ARHGDIB, ARHGEF1, BAHCC1, BCAS3, BRIP1, BTD, C11orf71, C1QTNF1, C1R, CA5BP1, CCNJL, CDKN2D, CEP85, CLDN15, COCH, CRADD, CTSF, CUEDC1, CYP17A1, DLK1,
EEIG1, EFNA3, EGF, EPN3, ERMAP, ERN2, ETNK2, FBXL15, FSD1, GAB2, GUF1, H2AC14, HCFC2, HOXB5, HSD3B2, HSPB8, JMJD4, KBTBD4, KRT8P12, LYPD1, MAMLD1, MCM10, MCOLN1, MCRS1, MED15,
MEIS1, MFSD12, MGC12488, MSRA, NECAB3, NOC2L, NPM3, OPA3, PAX9, PCSK7, PEG3, PEX26, PITPNM1, PPL, PPP1R9A, PPP4R3B, PPT2, PRKAA2, RIN1, RUNDC3B, SALL2, SCAI, SDF2, SH3TC2, SHROOM2,
SLC25A10, SNAPC2, SNIP1, ST6GALNAC4, STAR, TAF15, TBXAS1, TH, THBS3, TNKS2, TRMU, TRPV1, TSPAN15, USP27X, USP6NL, ZKSCAN3, ZNF230, ZNF273, ZNF415, ZNF702P, ZNF711, ZNF787, ZSCAN31

Set: econazole-7305
